Gene set: GSE233647 4 V 3 DOCETAXEL HUMAN
Species: Homo sapiens
Database: Enrichr library RummaGEO DrugPerturbations 2025
Study: GSE233647
Set type: genes differentially expressed after treatment with a drug or compound
Resource: https://rummageo.com/

Up-regulated or higher (45):
- ADM2 (adrenomedullin 2)
- AMIGO2 (adhesion molecule with Ig like domain 2)
- ANGPTL4 (angiopoietin like 4)
- AQP3 (aquaporin 3 (Gill blood group))
- ASNS (asparagine synthetase (glutamine-hydrolyzing))
- B3GNT5 (UDP-GlcNAc:betaGal beta-1,3-N-acetylglucosaminyltransferase 5)
- BMP6 (bone morphogenetic protein 6)
- C1QTNF1 (C1q and TNF related 1)
- CARS1 (cysteinyl-tRNA synthetase 1)
- CATSPER1 (cation channel sperm associated 1)
- CD68 (CD68 molecule)
- CEBPG (CCAAT enhancer binding protein gamma)
- CHAC1 (ChaC glutathione specific gamma-glutamylcyclotransferase 1)
- CYP1B1 (cytochrome P450 family 1 subfamily B member 1)
- DAPP1 (dual adaptor of phosphotyrosine and 3-phosphoinositides 1)
- ECM2 (extracellular matrix protein 2)
- FA2H (fatty acid 2-hydroxylase)
- FAM241A (family with sequence similarity 241 member A)
- FOXL1 (forkhead box L1)
- GARS1 (glycyl-tRNA synthetase 1)
- GPRC5D (G protein-coupled receptor class C group 5 member D)
- IGDCC4 (immunoglobulin superfamily DCC subclass member 4)
- IL13RA2 (interleukin 13 receptor subunit alpha 2)
- ITGA1 (integrin subunit alpha 1)
- KLF4 (KLF transcription factor 4)
- LAMC2 (laminin subunit gamma 2)
- NUPR1 (nuclear protein 1, transcriptional regulator)
- PDE10A (phosphodiesterase 10A)
- PDK4 (pyruvate dehydrogenase kinase 4)
- PID1 (phosphotyrosine interaction domain containing 1)
- PLIN2 (perilipin 2)
- PRKG2 (protein kinase cGMP-dependent 2)
- SACK1A (scaffolding CK1 anchoring protein A)
- SEMA5A (semaphorin 5A)
- SHH (sonic hedgehog signaling molecule)
- SIM2 (SIM bHLH transcription factor 2)
- SLC17A9 (solute carrier family 17 member 9)
- SLC6A15 (solute carrier family 6 member 15)
- SLC7A11 (solute carrier family 7 member 11)
- SLC7A5 (solute carrier family 7 member 5)
- TARS1 (threonyl-tRNA synthetase 1)
- TNFAIP6 (TNF alpha induced protein 6)
- TUBE1 (tubulin epsilon 1)
- ULK1 (unc-51 like autophagy activating kinase 1)
- XDH (xanthine dehydrogenase)

Down-regulated or lower (63):
- SPRY1 (sprouty RTK signaling antagonist 1)
- BICC1 (BicC family RNA binding protein 1)
- ZNF703 (zinc finger protein 703)
- JPH2 (junctophilin 2)
- IFIT1 (interferon induced protein with tetratricopeptide repeats 1)
- TNS3 (tensin 3)
- GFRA1 (GDNF family receptor alpha 1)
- ZBTB18 (zinc finger and BTB domain containing 18)
- DENND3 (DENN domain containing 3)
- PDE5A (phosphodiesterase 5A)
- ATP1B1 (ATPase Na+/K+ transporting subunit beta 1)
- FNDC5 (fibronectin type III domain containing 5)
- NFE2L3 (NFE2 like bZIP transcription factor 3)
- PDGFB (platelet derived growth factor subunit B)
- RRM2 (ribonucleotide reductase regulatory subunit M2)
- NF2 (NF2, moesin-ezrin-radixin like (MERLIN) tumor suppressor)
- IL33 (interleukin 33)
- CNN3 (calponin 3)
- CLDN11 (claudin 11)
- SERTAD4 (SERTA domain containing 4)
- SMAD1 (SMAD family member 1)
- MTCL1 (microtubule crosslinking factor 1)
- SLC2A12 (solute carrier family 2 member 12)
- DRD2 (dopamine receptor D2)
- COL13A1 (collagen type XIII alpha 1 chain)
- TSEN2 (tRNA splicing endonuclease subunit 2)
- UBASH3B (ubiquitin associated and SH3 domain containing B)
- SHC4 (SHC adaptor protein 4)
- MSMP (microseminoprotein, prostate associated)
- RHBDL3 (rhomboid like 3)
- ZNF217 (zinc finger protein 217)
- GRAMD2B (GRAM domain containing 2B)
- F2R (coagulation factor II thrombin receptor)
- GRPR (gastrin releasing peptide receptor)
- ANO1 (anoctamin 1)
- IL18 (interleukin 18)
- SHISA3 (shisa family member 3)
- FAM43A (family with sequence similarity 43 member A)
- LRATD1 (LRAT domain containing 1)
- IDI1 (isopentenyl-diphosphate delta isomerase 1)
- LYPD1 (LY6/PLAUR domain containing 1)
- SFT2D2 (SFT2 domain containing 2)
- DDAH1 (dimethylarginine dimethylaminohydrolase 1)
- ARL5C (ARF like GTPase 5C)
- CD83 (CD83 molecule)
- PHACTR3 (phosphatase and actin regulator 3)
- PMEPA1 (prostate transmembrane protein, androgen induced 1)
- MAP3K14 (mitogen-activated protein kinase kinase kinase 14)
- IGFBP5 (insulin like growth factor binding protein 5)
- TCN1 (transcobalamin 1)
- CTSC (cathepsin C)
- IL17RD (interleukin 17 receptor D)
- HSPA8 (heat shock protein family A (Hsp70) member 8)
- ZCCHC12 (zinc finger CCHC-type containing 12)
- CTNNAL1 (catenin alpha like 1)
- COL5A2 (collagen type V alpha 2 chain)
- MANSC4 (MANSC domain containing 4)
- STEAP4 (STEAP4 metalloreductase)
- AFAP1 (actin filament associated protein 1)
- INHBB (inhibin subunit beta B)
- ERCC2 (ERCC excision repair 2, TFIIH core complex helicase subunit)
- GLIS3 (GLIS family zinc finger 3)
- KLHL5 (kelch like family member 5)
